# LJP006 SKBR3 24H-sorafenib-10

Organism: Homo sapiens
Source: Enrichr library LINCS L1000 Chem Pert
Set type: genes differentially expressed after treatment with a drug or compound
Resource: https://clue.io/

Up-regulated or higher (111):
ADGRG1, FN1, AKR1C1, SNHG32, WIPI1, STK39, NT5E, MAGED1, DENND1B, RFTN1, COPA, ARHGEF2, GFPT1, WARS1, PCK2, ENPP2, TCEA1, SLC7A11, SYNJ2, AKR1C2, ARMCX6, CARS1, FAM114A1, SEC62, EIF2AK3,
YARS1, DDIT3, P4HA2, LITAF, LARP6, SEC31A, PHLDA1, NIBAN1, ETV5, DDIT4, PSAT1, PTPN12, QPRT, MUC5B, MDK, NANS, IARS1, MSLN, MBNL2, NCOA3, AKR1C3, CTH, EPRS1, GARS1, IFRD1,
EIF4EBP1, PHGDH, NFIL3, PYCR1, DRAM1, SPINK1, SHMT2, N4BP2L2, MAGED2, SEC22B, PLA1A, MTSS1, DMBT1, KRT18, ASNS, SH3YL1, PLEKHA5, SARS1, TFPI, P2RX4, POLR1D, AARS1, VEGFA, MLPH, KDELR3,
CBS, TRIB3, DUSP1, CD55, MME, CD24, ACBD3, RHOBTB3, ENPP1, CLIC4, UBXN7, ARMCX3, SLC2A10, GDF15, NRIP1, FYN, PTX3, RRBP1, SLC67A1, NCK2, GOLGA5, SNAP25, CTSL, TTC3, MAN2A1,
GLRX, GOLGA2, CRISP3, XPOT, ATF4, FARP1, GATAD1, CALU, SLC39A8, PDGFC, NUPR1

Down-regulated or lower (125):
ALDOC AMD1 ASPN BIRC5 C1QBP CA12 CALML3 CCL2 CCNA2 CCND2 CCNF CDC25A CDK1 CDKN2C CENPA CHI3L1 CKS1B CLCA2 COL11A1 CXCL12 CXCL13 CXCL14 CXCL8 DCK DCN
DDX3Y DEGS1 DHCR24 DUSP2 EBP EFEMP1 EGLN3 EGR3 EMP2 F12 FABP5 FABP7 FASN FCER1A FEN1 FGFR3 FLG FRZB GAS1 GINS2 GJA1 GLIPR1 GPD1L GRPEL1 H2AX
HACD3 HADH HAT1 HIGD1A HNRNPAB HOXC6 HSPA1A ID4 IDH3A IFRD2 JPT1 KCTD12 KDM5D KIF20A KPNA2 KRT14 KRT5 KRT6A KRT6B LBR LORICRIN LRP4 LUM MCM10 MELK
MYB MYBL2 MYCBP NEK2 NELL2 NOP16 NPY1R NUSAP1 PBK PCCB PGAM1 PI3 PLK1 PNP POLE2 POSTN PRC1 PRKCD PRR7 RRM2 S100A10 S100A4 S100A7 S100A9 SAMHD1
SC5D SCD SCGB2A2 SERPINB3 SFN SLC2A5 SMC4 SORL1 SPON1 SPRR1A SPRR1B SRSF2 STMN1 TACC3 TCF4 TFAP2B TMEM97 TMPO TPSAB1 TRIP13 TUBA4A TUBB4B UBE2M UBE2S ZWINT
